# Oleic acid_C-33 A

Organism: Homo sapiens
Source: Harmonizome dataset Tahoe Therapeutics Tahoe 100M Perturbation Atlas
Set type: drug perturbation
Association: gene-drug perturbation associations by differential expression of gene following drug perturbation
Measurement: gene expression by RNA-seq

Oleic acid perturbation in C-33 A cell line (Tahoe Therapeutics)

Increased expression (100):
SLIT2 ZNF608 ADGRG6 EEF2 NR4A3 JMJD1C SEMA3D VCL TENM3 DST COL5A2 ERBB4 NEBL GBE1 ATP11A SIK3 USP9X ZSWIM6 TOX EEF1A1 ERO1A NBEAL1 SIK2 MLIP UBR4
RERE ARIH1 SOX5 VMP1 PCNX4 PDE4D HOMER1 EXT1 TAS2R14 SPTAN1 BNC2 MCTP1 TET2 SEMA3C JARID2 TEAD1 WLS ARFGEF3 SPTBN1 ATP9A STAT1 NGLY1 NFIA UBR5 HHIP
ZFAND3 NBEA DSCAM USP34 MLLT10 RALGAPA1 RAPGEF2 NFIB SLC2A3 FBXL17 ANO6 CADM2 SMAD6 CELF2 VEGFC WNK1 EFNA5 USP47 ELF2 RCOR1 SERTAD2 MYO1E LOC112694756 TBL1X RSU1
HIVEP2 YAP1 TANC2 SNCA CLTC ASCC3 BAZ2B PHF3 ATXN7 ATF6 NALF1 RBFOX2 MBD5 EPC2 BCAS3 FOSL2 ATG10 ARB2A AHI1 CABIN1 DYNC1H1 GYS1 MCL1 RPL3 ARID1B

Decreased expression (100):
GAPDH PTMA CTNNA3 TMSB10 HSP90AA1 RPS21 ACTG1 RPL11 RPLP2 RPS6 IFI6 SCD NPAS3 RPL37A RPLP1 RPL23 KPNB1 RPS3 CTNNA2 RPS29 RPS24 RPS12 HSPD1 RPL12 RPS8
RPL34 RBM25 NUCKS1 PFN1 HMGA1 SERBP1 RPS19 DEK RPL35A HMGB1 CENPF RPL27A RPS25 RPS11 LDHA RPL32 RPL26 SOX4 RPL31 RPL28 EIF4A1 ACACA EIF5B PABPC1 NAP1L1
FTL RPS15 RPL19 TPT1 RPS5 RPL8 RPL36 RPS28 RACK1 TUBB RPS27A ZMYND8 RSL1D1 RPS13 VDAC1 YWHAB ZFP36L1 RPS23 RPL36A SOX2 MYL12B HNRNPD IMMP2L WSB1 ISG15
NOP56 RPL30 MYL12A HNRNPU RPL38 RPL35 RPS10 RPL18 RPS16 CBX3 PSMA7 NCOR1 RPL9 S100A9 HSP90AB1 CCT4 PRPF40A PRKDC RPL7A FAM162A PNISR ANP32A PA2G4 SHROOM3 MT2A
